Set: Citalopram (hydrobromide)_A-427
Species: Homo sapiens
Database: Harmonizome dataset Tahoe Therapeutics Tahoe 100M Perturbation Atlas
Description: Citalopram (hydrobromide) perturbation in A-427 cell line (Tahoe Therapeutics)
Set type: drug perturbation
Association: gene-drug perturbation associations by differential expression of gene following drug perturbation
Measurement: gene expression by RNA-seq

Increased expression (100):
- EEF2 (eukaryotic translation elongation factor 2)
- PDE4D (phosphodiesterase 4D)
- ITGB1 (integrin subunit beta 1)
- HNRNPA2B1 (heterogeneous nuclear ribonucleoprotein A2/B1)
- YAP1 (Yes1 associated transcriptional regulator)
- RACK1 (receptor for activated C kinase 1)
- TENM3 (teneurin transmembrane protein 3)
- PDGFC (platelet derived growth factor C)
- HMGA2 (high mobility group AT-hook 2)
- HIVEP2 (HIVEP zinc finger 2)
- PPP6R3 (protein phosphatase 6 regulatory subunit 3)
- HUWE1 (HECT, UBA and WWE domain containing E3 ubiquitin protein ligase 1)
- CCNL1 (cyclin L1)
- DCBLD2 (discoidin, CUB and LCCL domain containing 2)
- PDK4 (pyruvate dehydrogenase kinase 4)
- HSP90AB1 (heat shock protein 90 alpha family class B member 1)
- TEAD1 (TEA domain transcription factor 1)
- RPL3 (ribosomal protein L3)
- HNRNPH1 (heterogeneous nuclear ribonucleoprotein H1)
- EPHA6 (EPH receptor A6)
- EEF1A1 (eukaryotic translation elongation factor 1 alpha 1)
- MED13L (mediator complex subunit 13L)
- HDAC9 (histone deacetylase 9)
- AKT3 (AKT serine/threonine kinase 3)
- INTS6 (integrator complex subunit 6)
- NCKAP1 (NCK associated protein 1)
- HSPA8 (heat shock protein family A (Hsp70) member 8)
- GASK1B (golgi associated kinase 1B)
- ANKS1B (ankyrin repeat and sterile alpha motif domain containing 1B)
- HNRNPA1 (heterogeneous nuclear ribonucleoprotein A1)
- TXNRD1 (thioredoxin reductase 1)
- ATP11A (ATPase phospholipid transporting 11A)
- TPM3 (tropomyosin 3)
- CLDND1 (claudin domain containing 1)
- NUMA1 (nuclear mitotic apparatus protein 1)
- ERBB4 (erb-b2 receptor tyrosine kinase 4)
- MSRB3 (methionine sulfoxide reductase B3)
- EGLN1 (egl-9 family hypoxia inducible factor 1)
- EIF4G1 (eukaryotic translation initiation factor 4 gamma 1)
- DENND5A (DENN domain containing 5A)
- SEMA3C (semaphorin 3C)
- RAD51B (RAD51 paralog B)
- ZBTB20 (zinc finger and BTB domain containing 20)
- USP9X (ubiquitin specific peptidase 9 X-linked)
- ADGRG6 (adhesion G protein-coupled receptor G6)
- CNOT1 (CCR4-NOT transcription complex subunit 1)
- PCBP2 (poly(rC) binding protein 2)
- ZSWIM6 (zinc finger SWIM-type containing 6)
- DST (dystonin)
- NFIB (nuclear factor I B)
- KPNA4 (karyopherin subunit alpha 4)
- SRRM2 (serine/arginine repetitive matrix 2)
- WNK1 (WNK lysine deficient protein kinase 1)
- NFE2L1 (NFE2 like bZIP transcription factor 1)
- ETNK1 (ethanolamine kinase 1)
- PHC3 (polyhomeotic homolog 3)
- WWOX (WW domain containing oxidoreductase)
- EXOC6B (exocyst complex component 6B)
- TBL1XR1 (TBL1X/Y related 1)
- SPTBN1 (spectrin beta, non-erythrocytic 1)
- RCOR1 (REST corepressor 1)
- BRD2 (bromodomain containing 2)
- PER1 (period circadian regulator 1)
- ARHGAP12 (Rho GTPase activating protein 12)
- VCL (vinculin)
- MPG (N-methylpurine DNA glycosylase)
- CPOX (coproporphyrinogen oxidase)
- PSME4 (proteasome activator subunit 4)
- NFAT5 (nuclear factor of activated T cells 5)
- GSK3B (glycogen synthase kinase 3 beta)
- SDHA (succinate dehydrogenase complex flavoprotein subunit A)
- ARRDC3 (arrestin domain containing 3)
- SFPQ (splicing factor proline and glutamine rich)
- TFG (trafficking from ER to golgi regulator)
- PCM1 (pericentriolar material 1)
- AHR (aryl hydrocarbon receptor)
- PRKAR1A (protein kinase cAMP-dependent type I regulatory subunit alpha)
- KDM6A (lysine demethylase 6A)
- DSPP (dentin sialophosphoprotein)
- MYH9 (myosin heavy chain 9)
- YBX1 (Y-box binding protein 1)
- CCSER1 (coiled-coil serine rich protein 1)
- HNRNPC (heterogeneous nuclear ribonucleoprotein C)
- KIF5B (kinesin family member 5B)
- HSPA9 (heat shock protein family A (Hsp70) member 9)
- SEMA3A (semaphorin 3A)
- PSMD11 (proteasome 26S subunit, non-ATPase 11)
- AXIN2 (axin 2)
- SERTAD2 (SERTA domain containing 2)
- SLC7A11 (solute carrier family 7 member 11)
- PJA2 (praja ring finger ubiquitin ligase 2)
- RNF13 (ring finger protein 13)
- NEK7 (NIMA related kinase 7)
- DCAF8 (DDB1 and CUL4 associated factor 8)
- CTNNA1 (catenin alpha 1)
- IMMP2L (inner mitochondrial membrane peptidase subunit 2)
- DYRK1A (dual specificity tyrosine phosphorylation regulated kinase 1A)
- BIRC2 (baculoviral IAP repeat containing 2)
- UAP1 (UDP-N-acetylglucosamine pyrophosphorylase 1)
- KLC1 (kinesin light chain 1)

Decreased expression (100):
- VIM (vimentin)
- GAPDH (glyceraldehyde-3-phosphate dehydrogenase)
- TMSB10 (thymosin beta 10)
- HSP90AA1 (heat shock protein 90 alpha family class A member 1)
- PTMA (prothymosin alpha)
- SCD (stearoyl-CoA desaturase)
- ACTG1 (actin gamma 1)
- MYL12B (myosin light chain 12B)
- TPT1 (tumor protein, translationally-controlled 1)
- ANKRD12 (ankyrin repeat domain 12)
- HSP90B1 (heat shock protein 90 beta family member 1)
- NAP1L1 (nucleosome assembly protein 1 like 1)
- IFIH1 (interferon induced with helicase C domain 1)
- FTL (ferritin light chain)
- SMURF2 (SMAD specific E3 ubiquitin protein ligase 2)
- RPL35A (ribosomal protein L35a)
- RPS6 (ribosomal protein S6)
- ALDH1A1 (aldehyde dehydrogenase 1 family member A1)
- MYL12A (myosin light chain 12A)
- RPS27A (ribosomal protein S27a)
- KPNB1 (karyopherin subunit beta 1)
- S100A6 (S100 calcium binding protein A6)
- CUBN (cubilin)
- VDAC1 (voltage dependent anion channel 1)
- HSPB1 (heat shock protein family B (small) member 1)
- AREG (amphiregulin)
- RPS8 (ribosomal protein S8)
- HMGA1 (high mobility group AT-hook 1)
- RPS24 (ribosomal protein S24)
- YBX3 (Y-box binding protein 3)
- CCND1 (cyclin D1)
- TUBA1B (tubulin alpha 1b)
- SERPINB2 (serpin family B member 2)
- RPLP1 (ribosomal protein lateral stalk subunit P1)
- TMEM41B (transmembrane protein 41B)
- S100A10 (S100 calcium binding protein A10)
- TMEM123 (transmembrane protein 123)
- PRDX1 (peroxiredoxin 1)
- PGK1 (phosphoglycerate kinase 1)
- SMC4 (structural maintenance of chromosomes 4)
- RPL38 (ribosomal protein L38)
- RPS29 (ribosomal protein S29)
- RPLP0 (ribosomal protein lateral stalk subunit P0)
- ENO1 (enolase 1)
- YWHAB (tyrosine 3-monooxygenase/tryptophan 5-monooxygenase activation protein beta)
- HSPA5 (heat shock protein family A (Hsp70) member 5)
- RPL19 (ribosomal protein L19)
- RPLP2 (ribosomal protein lateral stalk subunit P2)
- CLDN1 (claudin 1)
- RPS23 (ribosomal protein S23)
- RASAL2 (RAS protein activator like 2)
- ATP5F1B (ATP synthase F1 subunit beta)
- CCT4 (chaperonin containing TCP1 subunit 4)
- RPL34 (ribosomal protein L34)
- GNAS (GNAS complex locus)
- PTGES3 (prostaglandin E synthase 3)
- RPS13 (ribosomal protein S13)
- RPS21 (ribosomal protein S21)
- WSB1 (WD repeat and SOCS box containing 1)
- KHDRBS1 (KH RNA binding domain containing, signal transduction associated 1)
- RPS3 (ribosomal protein S3)
- TM4SF1 (transmembrane 4 L six family member 1)
- AKAP12 (A-kinase anchoring protein 12)
- PA2G4 (proliferation-associated 2G4)
- RPL37A (ribosomal protein L37a)
- RPL37 (ribosomal protein L37)
- SLC38A1 (solute carrier family 38 member 1)
- SRGAP1 (SLIT-ROBO Rho GTPase activating protein 1)
- HSPD1 (heat shock protein family D (Hsp60) member 1)
- BRI3BP (BRI3 binding protein)
- NUCKS1 (nuclear casein kinase and cyclin dependent kinase substrate 1)
- RPL12 (ribosomal protein L12)
- ARL6IP1 (ARL6 interacting reticulophagy regulator 1)
- LDHB (lactate dehydrogenase B)
- RPS16 (ribosomal protein S16)
- GCG (glucagon)
- SEPTIN7 (septin 7)
- RPL28 (ribosomal protein L28)
- RPS15 (ribosomal protein S15)
- TRMT112 (tRNA methyltransferase activator subunit 11-2)
- RPL26 (ribosomal protein L26)
- RPL31 (ribosomal protein L31)
- RPL9 (ribosomal protein L9)
- RPL36A (ribosomal protein L36a)
- RPL11 (ribosomal protein L11)
- RTN4 (reticulon 4)
- PFN1 (profilin 1)
- ITGA2 (integrin subunit alpha 2)
- MKI67 (marker of proliferation Ki-67)
- CALM1 (calmodulin 1)
- ACTR2 (actin related protein 2)
- DKK1 (dickkopf Wnt signaling pathway inhibitor 1)
- RPL7A (ribosomal protein L7a)
- CCNI (cyclin I)
- LDHA (lactate dehydrogenase A)
- EHBP1 (EH domain binding protein 1)
- RAB1A (RAB1A, member RAS oncogene family)
- RPS19 (ribosomal protein S19)
- CHCHD2 (coiled-coil-helix-coiled-coil-helix domain containing 2)
- RPL27A (ribosomal protein L27a)
